Cilostazol_NCI-H460
Homo sapiens, Harmonizome dataset Tahoe Therapeutics Tahoe 100M Perturbation Atlas

Cilostazol perturbation in NCI-H460 cell line (Tahoe Therapeutics)

Set type: drug perturbation
Association: gene-drug perturbation associations by differential expression of gene following drug perturbation
Measurement: gene expression by RNA-seq

Increased expression (100):
NAMPT CDH11 EEF2 EEF1A1 RPS3 NRCAM TRIO EPB41L3 PRRC2C NEK7 MT2A DDIT4 CXCL8 HSP90AB1 RPL37A LUC7L3 HSPA8 MATR3 AGFG1 ITGB1 RPS12 RPL23 COL4A6 SPTBN1 PCBP3
DST CTSC GRAMD1B MKI67 MSN FLNB ASPH CXCL1 BNIP3 TNIP1 RPL3 HNRNPH1 HSP90AA1 SERPINB2 STC2 RPL36 FAM13A UBAP2L SET PPFIBP1 RPS18 EIF4B PNN ARRDC3 FTL
SYNCRIP CST3 ESYT2 KDM6A HNRNPA1 OGA SF3B1 BHLHE40 NCKAP1 FLNA USP9X RNF145 SLC2A3 LDHA LAMC1 TBXT EIF4H WDR43 DNAJC5 VEGFA KMT2C MAFK FAT1 MFF RAI1
CD109 HNRNPA2B1 PTPN12 DHX9 TMSB10 TPR ANKRD28 SREK1 ENAH ANP32B SLC20A1 BRWD3 GPRC5A TNFAIP3 EIF3A HIF1A MYH9 ADAM9 ATP13A3 TRA2B MFSD12 TPM3 HNRNPU RACK1 RTN4

Decreased expression (100):
- CD55 (CD55 molecule (Cromer blood group))
- HSP90B1 (heat shock protein 90 beta family member 1)
- PDE4D (phosphodiesterase 4D)
- HSPA5 (heat shock protein family A (Hsp70) member 5)
- VIM (vimentin)
- GAPDH (glyceraldehyde-3-phosphate dehydrogenase)
- TPT1 (tumor protein, translationally-controlled 1)
- ABL2 (ABL proto-oncogene 2, non-receptor tyrosine kinase)
- CANX (calnexin)
- PITPNC1 (phosphatidylinositol transfer protein cytoplasmic 1)
- HERC4 (HECT and RLD domain containing E3 ubiquitin protein ligase 4)
- PLEKHA5 (pleckstrin homology domain containing A5)
- COL5A2 (collagen type V alpha 2 chain)
- KYNU (kynureninase)
- FN1 (fibronectin 1)
- PDE3A (phosphodiesterase 3A)
- ZC3HAV1 (zinc finger CCCH-type containing, antiviral 1)
- RPS24 (ribosomal protein S24)
- ASH1L (ASH1 like histone lysine methyltransferase)
- PLCB1 (phospholipase C beta 1)
- VCL (vinculin)
- FNDC3A (fibronectin type III domain containing 3A)
- DPP10 (dipeptidyl peptidase like 10)
- ARIH1 (ariadne RBR E3 ubiquitin protein ligase 1)
- BZW1 (basic leucine zipper and W2 domains 1)
- CYP1B1 (cytochrome P450 family 1 subfamily B member 1)
- MDM2 (MDM2 proto-oncogene)
- RPLP1 (ribosomal protein lateral stalk subunit P1)
- P3H2 (prolyl 3-hydroxylase 2)
- PRKN (parkin RBR E3 ubiquitin protein ligase)
- SMAD2 (SMAD family member 2)
- SH3KBP1 (SH3 domain containing kinase binding protein 1)
- SOD2 (superoxide dismutase 2)
- NCOA7 (nuclear receptor coactivator 7)
- CUX1 (cut like homeobox 1)
- DOCK5 (dedicator of cytokinesis 5)
- PDLIM5 (PDZ and LIM domain 5)
- ZSWIM6 (zinc finger SWIM-type containing 6)
- MAML3 (mastermind like transcriptional coactivator 3)
- AGTPBP1 (ATP/GTP binding carboxypeptidase 1)
- ADAMTS6 (ADAM metallopeptidase with thrombospondin type 1 motif 6)
- MAP7 (microtubule associated protein 7)
- BASP1 (brain abundant membrane attached signal protein 1)
- NT5C2 (5'-nucleotidase, cytosolic II)
- RPL35A (ribosomal protein L35a)
- AGAP1 (ArfGAP with GTPase domain, ankyrin repeat and PH domain 1)
- EXT1 (exostosin glycosyltransferase 1)
- NALF1 (NALCN channel auxiliary factor 1)
- JMJD1C (jumonji domain containing 1C)
- PM20D1 (peptidase M20 domain containing 1)
- S100A6 (S100 calcium binding protein A6)
- P4HB (prolyl 4-hydroxylase subunit beta)
- GNAS (GNAS complex locus)
- DHRSX (dehydrogenase/reductase X-linked)
- LSAMP (limbic system associated membrane protein)
- CDH13 (cadherin 13)
- STC1 (stanniocalcin 1)
- WARS1 (tryptophanyl-tRNA synthetase 1)
- RPL39 (ribosomal protein L39)
- ERC2 (ELKS/RAB6-interacting/CAST family member 2)
- UBC (ubiquitin C)
- RAB1A (RAB1A, member RAS oncogene family)
- PSD3 (pleckstrin and Sec7 domain containing 3)
- ABLIM1 (actin binding LIM protein 1)
- VDAC1 (voltage dependent anion channel 1)
- SLC38A2 (solute carrier family 38 member 2)
- PDIA3 (protein disulfide isomerase family A member 3)
- IARS1 (isoleucyl-tRNA synthetase 1)
- AHNAK (AHNAK nucleoprotein)
- RABGEF1 (RAB guanine nucleotide exchange factor 1)
- ESM1 (endothelial cell specific molecule 1)
- S100A10 (S100 calcium binding protein A10)
- MKLN1 (muskelin 1)
- SOX4 (SRY-box transcription factor 4)
- RAB31 (RAB31, member RAS oncogene family)
- RPLP0 (ribosomal protein lateral stalk subunit P0)
- SMYD3 (SET and MYND domain containing 3)
- RIGI (RNA sensor RIG-I)
- NBEAL1 (neurobeachin like 1)
- FBXO11 (F-box protein 11)
- IMMP2L (inner mitochondrial membrane peptidase subunit 2)
- SQSTM1 (sequestosome 1)
- TPM4 (tropomyosin 4)
- IFIT3 (interferon induced protein with tetratricopeptide repeats 3)
- SCD (stearoyl-CoA desaturase)
- PNRC1 (proline rich nuclear receptor coactivator 1)
- GNB1 (G protein subunit beta 1)
- MORF4L2 (mortality factor 4 like 2)
- CHL1 (cell adhesion molecule L1 like)
- FNIP1 (folliculin interacting protein 1)
- CADM2 (cell adhesion molecule 2)
- IFIH1 (interferon induced with helicase C domain 1)
- ARID4B (AT-rich interaction domain 4B)
- RPL36A (ribosomal protein L36a)
- OXSR1 (oxidative stress responsive kinase 1)
- PCDH15 (protocadherin related 15)
- PYGL (glycogen phosphorylase L)
- EPHA4 (EPH receptor A4)
- SLC44A1 (solute carrier family 44 member 1)
- SEC31A (SEC31 homolog A, COPII component)
